# K562 VANDETANIB 10NM 24H

Organism: Homo sapiens
Source: Enrichr library Sciplex Drug Perturbation Signatures 2025
Set type: genes differentially expressed after treatment with a drug or compound
Resource: https://jaspar.elixir.no/

Up-regulated or higher (499):
RYK NFATC2 RAD51B RTN3 BCAS3 LNPK SLC71A2 ZNF644 GALNT11 ZNRF1 RCOR3 PSMB5 HMGB1 TUG1 GDNF RERE DTL SUPT20H MKNK2 HBG1 SMARCC1 FRYL MLH1 HIBADH DLGAP3
MAP4 TXNIP DOCK7 ASCC3 SERPINA2 GSE1 RBBP6 FBXO42 N4BP2L2 SPTA1 ADD3 PPP2R5A UBE2R2 NAA40 UPF3A KDM6A FARS2 RESF1 BICD1 CUL5 ASPM CAPN2 PPP1R12B PCMT1 SFMBT2
ARHGEF11 PRKACB FBXL4 ESR2 LSM14A ZRANB3 ZNF26 SETD2 LMNA SRSF4 MSH6 NSD2 LRIG2 CEP85L UBC RPL3 SASH1 UGGT2 SIK2 TES WBP1L USP49 TTC3 SERPINB6 PLEKHA5
TTC19 PSMD12 PNISR TMEM120B RACK1 NR3C1 RPS6KA5 USP8 DTNBP1 PIK3C2A SAMD4B ADI1 CDKAL1 TLE3 PTPN11 FUS TRAPPC9 RSRP1 JARID2 GNAQ ITGB1 NUDT4 BMP1 NCAPG FOXJ3
CHKA GCN1 NR6A1 USP48 WDR33 LYPLAL1 UBAP2 MTR BCR ARID4B CNST SUZ12 BRD10 FNBP4 TAC4 RBM26 UQCRH CD63 SND1 ZFP64 DNAJC9 SOS1 FTL SLC25A37 SNX29
RANBP9 DENND6A MAML2 ATAD2B COL21A1 SOS2 AGO2 CORO1C SUPT16H IQGAP2 ZC3HAV1 DUSP16 PARD3 RPS4X N4BP2 TENM1 MGA ARID3B SQSTM1 AKAP9 ATP6V0E1 BTBD9 TAF3 ATM NUP188
ARID2 UBXN8 RBM19 PPA2 SQLE NPEPPS RNF24 PLCB1 LAMTOR4 DST HSP90B1 LDB2 TMEM41A SLC37A3 SDHC NUP155 HAUS2 RHOBTB3 ATP1A4 SERGEF ATG7 CYTH3 TBC1D25 TPX2 EPB41
NBR1 PHKB IGF2BP3 LUC7L SHQ1 SAMD8 ATP11B NRIP1 CHEK2 CEP104 GTF2IRD1 USP47 SPIRE1 FAXDC2 UBA2 TMEM168 TTC27 SMG6 NEK7 MYO18B FANCB KLHL20 HS3ST3A1 RPSA STXBP5
CCZ1B PIP4K2A UBR1 TNFRSF10B ILRUN IQGAP1 EPC1 CCT7 LIN28B ASPH RSRC2 ADGRV1 POLK DOK7 MARCHF3 EVI5 SMC6 DNAJC17 CENPK SOX6 RHOQ PCM1 BDP1 USP45 COX15
CELSR2 H2AC6 PCDHB16 HERC1 MGST3 RBM6 OLA1 ANKRD55 CTPS1 PNN PDE4D SFPQ SEC31A PRKN USP53 ZNF785 MAPK14 PDAP1 P4HA1 NT5C2 DNAJB14 PRIM2 EPS15L1 PPP3CB ATF6
RAI14 ACYP2 PRR14L SMARCAD1 RBFOX2 CAMSAP2 FANCL RAPGEF5 RHAG GATAD2A TMEM267 EEF1D KHDRBS1 ZER1 XPO1 DOCK9 SNX14 RAB11FIP3 RSRC1 SNX9 WARS1 ZNF440 TCF3 SNX1 DSCAM
TRAF3 RAPGEF2 CUL4A KCNH5 BCLAF1 DGLUCY ZSWIM8 MARCHF7 TLE5 FBXL13 SAPCD2 SNX27 RPAP3 TBC1D32 MARCHF5 SENP6 SWI5 MAP4K3 TSC22D1 ZMYND8 CDK1 HNRNPD TCERG1 MED13L CYRIB
SGMS1 CDC45 DDX6 HIP1 TOR1AIP2 AP3M1 CUL1 HNRNPC GTF2IRD2B EXT2 NKTR SDCCAG8 CLCN3 EIF2B3 UBE2K SPPL3 KIAA0513 ERC1 DNAJC3 VPS72 IL6ST CLCN5 DMXL1 CSTPP1 HAT1
ZNF75D CDC14A CCDC91 TUSC3 FXYD5 CCDC18 UBTF EZR DOT1L PDPK1 PLD3 SEC22A TMOD3 VWDE SECISBP2L POTEF VTI1A CLASP1 ADAMTS14 LAMTOR1 PPM1E PIP5K1A PPIL4 COMT SEPTIN6
TAB2 ATP11C MORF4L1 DCAF7 VPS13D PCMTD1 IGSF1 PGK1 SRPK2 KIAA0232 ACSM3 RAP1A PRKRA NPAT PRKCI NFAT5 PAQR3 SLC35F5 NRDE2 MGME1 TULP4 PDE7A DNAAF9 TOP1 ADD1
HSP90AB1 HDAC2 FBXO9 CDH12 ZMYM4 ABL1 PARP4 PDLIM5 NIPSNAP2 NGLY1 RNF149 SRSF11 RNF34 PIP5K1C KIF21A TAPT1 SUMF1 RDX MYH10 DNAJC5 COQ4 IGF2BP1 CALR EPS15 MEGF9
BTBD7 HOMER1 TSEN2 USP34 MYO9A GAB2 TAOK3 RB1CC1 CELF1 LMBR1 LPIN1 UNK FOXP1 DYNC2I1 VMP1 ANK1 AKR1A1 ATG10 ACTR3C TTC28 HERPUD2 FLNB INTS7 HERC2 SOCS4
KMT2C KDM5B ADGRB3 PRNP SORCS1 ADAM17 PFKFB4 ESYT1 PRKAA1 PPM1F CMSS1 LRCH3 RBMX ARL15 POFUT4 GALK2 TMEM41B ABHD18 MACF1 GSK3B SAMD1 CTTN CLEC16A EYA3 MARCHF8
EIF4G3 COL26A1 MAN1A1 ZNF586 PHGDH ACTR2 YIF1B TIMCC DENND4A STRBP DENND4C HUWE1 WAC INTS10 MTRFR AK4 NCOA6 ENSA SLC16A1 USP4 FBXO34 PTP4A2 GNGT1 EIF2AK4 RAVER2
RREB1 TGFBR3 TBC1D13 MRPS25 XIAP ELOVL6 BMP2K PPP2R5C HSPG2 U2SURP ZC3H18 COG5 ZEB1 LTBP1 SLC23A1 RABGAP1L YWHAZ TBC1D5 MGAT5 PSMA1 BRIP1 PDCD6IP ITPR1 COA1

Down-regulated or lower (497):
AATF ABCB8 ABHD2 ACADVL ACBD6 ACOD1 ACSL3 ACSL4 ADGRE2 ADPGK AFG2A AGAP3 AIG1 ALDH1A2 ANKMY2 ANKRD28 ANP32B AP3B1 APBA2 ARF1 ARHGAP18 ARHGAP24 ARHGAP35 ARHGAP6 ARID1B
ARMH3 ARV1 ATP13A3 ATP2A3 ATXN2 B2M B4GALT5 BAZ1B BCAP29 BCAT1 BMAL2 BRCA2 BUB1B BZW2 CCAR1 CCDC88A CCDC88C CCNY CCT2 CCT6A CDC25C CDC27 CDK6 CENPF CEP85
CFAP161 CFAP20DC CFAP299 CHCHD3 CHD4 CHD7 CHORDC1 CKAP5 CLASP2 CLIC4 CLPTM1 CNOT10 CNOT9 COA7 COP1 COPE COX5A CREB3L2 CRKL CRPPA CSMD1 CSPP1 CTBP2 CTDSPL2 CTNNA1
CUX1 CWF19L2 DAND5 DBN1 DCP2 DDHD1 DDHD2 DDI2 DDX10 DDX52 DEK DIAPH1 DIDO1 DIP2B DLG5 DNAJC11 DNAJC7 DNM2 DRC8 DYNC1H1 ECD ECPAS EDC3 EGLN1 EHBP1
EIF2S2 EIF3B EIF3M EIF4B EIF4G1 ELOF1 EMC3 ENO1 ENOSF1 EP300 ERCC8 ERO1A ETFA ETV6 EXOC6B EZH2 FAF1 FAM120A FAM135A FAM168B FANCA FBXL17 FBXO11 FBXW7 FERMT3
FGF13 FKBP5 FLNA FLT1 G3BP1 GALNT1 GAPDH GFM1 GFPT1 GGA2 GGNBP2 GMCL1 GMPR GNAS GPATCH8 GPBP1L1 GPHN HBG2 HEATR5B HECTD4 HIPK2 HIPK3 HNRNPR HOMER2 HPCAL1
HS2ST1 IGF2BP2 IGF2R IKBKB IMMP2L ISG20L2 ITGB3BP KAZN KCNQ5 KDM3B KHSRP KIAA0319L KIF14 KIF15 KIF18A KIF18B KIF20B KIFC3 KIZ KLHL23 KNL1 KPNB1 KRIT1 KRT18 KRT8
KSR1 LAPTM5 LARP4 LCOR LEMD3 LMAN2 LMBR1L LONP1 LRBA LRIF1 LRP12 LRRC8B LTAP1 LYN MACROD1 MAP3K2 MAP3K5 MAPK8 MAPRE2 MAST2 MBNL1 MCAM MCM4 MCM7 MCU
MDM4 MDN1 MED13 MEF2C MICAL3 MINDY2 MINPP1 MKI67 MMS22L MOB3B MRPL13 MRPL42 MRTO4 MSH2 MTFR1 MTHFD1L MTIF2 MTO1 MUSK MYB MYO1D NAA25 NAP1L1 NAP1L4 NARS1
NAV1 NCAPG2 NCKAP1 NCLN NCOA2 NCOA4 NDC80 NEB NEBL NEDD4 NETO2 NF1 NF2 NFATC2IP NIPBL NMU NOC2L NOP56 NPM1 NR2C2 NR2F6 NSMCE2 NUMB NUP160 NUP210
NUP214 NUSAP1 OCIAD1 OGDH OPA3 OS9 OSBPL3 OTULIN PA2G4 PAPSS1 PARP1 PARPBP PAXBP1 PCDH9 PDE8A PDIA4 PDSS1 PHACTR2 PHF19 PI4KB PIAS2 PIF1 PIK3R4 PKM PKNOX1
PLCL1 POLR1B POLR2A POLR2L POM121C PPM1D PPM1H PPP1R9B PPP6R2 PRKAR1B PRKCA PRKCB PRKCSH PRMT3 PRPF8 PRRC2B PRRC2C PSMA3 PSMA5 PSMB1 PSMD14 PSMD5 PTBP1 PTBP3 PTGES2
PTK2 PTMA PTPN1 PTPN2 PTPN7 PTPRB PTTG1IP PUM3 PUS7 QKI QSER1 R3HDM1 RAB28 RAB6A RAB7A RABEP1 RABL6 RAD21 RAI1 RALY RAN RANBP2 RASA2 RASSF3 RBBP4
RBL1 RBL2 RBM15 RBM33 RCL1 RELN RFC2 RHBDD2 RHOA RHOT1 RLF RNASE3 RNF157 RPAP2 RPL10A RPL22 RPL27A RPL35 RPL38 RPLP1 RPS11 RPS12 RPS14 RPS15A RPS17
RPS18 RPS2 RPS5 RPS8 RRP12 RRP1B RSF1 SAFB SAMD4A SAMSN1 SCAF8 SCAI SCAND3 SCN9A SDF4 SDHAF3 SEC11A SELENOT SEPTIN11 SERBP1 SETX SF3A3 SFSWAP SGO1 SH3GL3
SIK3 SLC25A13 SLC25A21 SLC25A25 SLC25A42 SLC2A3 SLC30A9 SLC35E2B SLC4A2 SLC6A6 SLC7A5 SLC7A6 SMAD5 SMARCA2 SMC3 SMC4 SMC5 SMCHD1 SMURF1 SNAP29 SNRPD2 SNTB2 SNX3 SPRED2 SPTLC2
SREBF2 SRFBP1 SRMS SRRM1 SSBP1 ST8SIA6 STAMBP STARD3 STAU1 STIL STK40 STON2 STRIP2 STRN3 SUPT3H SUSD6 SYMPK TAF15 TAF2 TBL1X TBL1XR1 TCP1 TEX15 TEX2 TGFBR1
THRAP3 THUMPD2 TIMP1 TJP1 TK1 TMBIM6 TMEM165 TMEM181 TMEM44 TNIK TNPO1 TNPO2 TPM3 TPR TRIM11 TRIP12 TRPM7 TRPV2 TSPAN14 TTC17 TTC7B TTF2 TUBD1 TXNRD1 TYW1
UBA6 UBAC2 UBE2G2 UBE2H UBL4A UBN2 UBR3 UBR4 UFD1 UIMC1 UQCRC2 USO1 USP15 UVRAG VAPA VDAC3 VPS13A VRK1 WAPL WASL WDFY2 WDR27 WDR45 WDR45B WDR70
WRN WWOX XRRA1 YARS1 YES1 YWHAQ ZBTB35 ZBTB46 ZC3H4 ZC3HC1 ZDHHC5 ZEB2 ZFPM2 ZFYVE28 ZMIZ1 ZNF106 ZNF146 ZNF367 ZNF398 ZNF652 ZYG11A ZZZ3
